Organism: Homo sapiens
Source: Enrichr library Old CMAP
Set type: genes differentially expressed after treatment with a drug or compound
Resource: http://www.broadinstitute.org/cmap/

Up-regulated or higher (100):
ABCA3 ADAM22 ADAMTSL3 AHI1 ALOX15 APLP1 AQP3 ARC ARID5A ATP6V0A4 B4GALT6 BAHCC1 BAIAP2 BTN2A1 C22orf46P CACNA1H CACNG4 CADM4 CALML5 CCDC57 CDC14A CDKN2A CDO1 CHD4 CIZ1
COL18A1 CUL3 DGCR2 DIO2 DYNC1LI2 EGR2 ELSPBP1 EMID1 ERP44 FHL5 FLJ22184 GABBR1 GDPD5 GPR137 GPR157 GUCY2F HCFC1 HSD17B14 ICA1 KCNH2 KIF25 KIT KLHL20 KLHL25 KYNU
LIMCH1 LINC00597 LTB4R MAN1C1 MAP3K12 MED15 MXD3 N4BP3 NDRG4 NF2 NPC1 NR4A2 NRTN NTNG1 NUDCD3 OLFML2A OR2B6 PGLYRP4 PLG PLK3 PRKACA PRMT2IP RANBP3 RHBDD3 RIMS3
SLC23A2 SLC30A10 SLC9A7 SMYD2 SOD2 ST6GAL1 SUPT6H SURF1 SYN2 TBC1D22B TGM2 TMLHE TNK2 TRIM68 TSPAN9 TUBB4A UCP1 VPS50 WSB1 WSCD1 XYLB ZFP36L2 ZNF235 ZNF446 ZNF675

Down-regulated or lower (100):
- ABHD4 (abhydrolase domain containing 4, N-acyl phospholipase B)
- B3GNT3 (UDP-GlcNAc:betaGal beta-1,3-N-acetylglucosaminyltransferase 3)
- BMP4 (bone morphogenetic protein 4)
- C14orf93 (chromosome 14 open reading frame 93)
- C21orf91 (chromosome 21 open reading frame 91)
- CBX8 (chromobox 8)
- CD83 (CD83 molecule)
- CENPO (centromere protein O)
- CLBA1 (clathrin binding box of aftiphilin containing 1)
- CXXC4 (CXXC finger protein 4)
- CYP1A1 (cytochrome P450 family 1 subfamily A member 1)
- DKFZP547G183
- DNAJA4 (DnaJ heat shock protein family (Hsp40) member A4)
- DNAJC24 (DnaJ heat shock protein family (Hsp40) member C24)
- DNAJC3 (DnaJ heat shock protein family (Hsp40) member C3)
- EEF2KMT (eukaryotic elongation factor 2 lysine methyltransferase)
- EFNA3 (ephrin A3)
- ELOVL4 (ELOVL fatty acid elongase 4)
- ERN2 (endoplasmic reticulum to nucleus signaling 2)
- EXD3 (exonuclease 3'-5' domain containing 3)
- FAM110B (family with sequence similarity 110 member B)
- FBXW4P1 (F-box and WD repeat domain containing 4 pseudogene 1)
- FILIP1L (filamin A interacting protein 1 like)
- FKBP1B (FKBP prolyl isomerase 1B)
- FLCN (folliculin)
- FLT4 (fms related receptor tyrosine kinase 4)
- GK2 (glycerol kinase 2)
- GPR21 (G protein-coupled receptor 21)
- GPRIN2 (G protein regulated inducer of neurite outgrowth 2)
- GTF2I (general transcription factor IIi)
- GUCY1B2 (guanylate cyclase 1 soluble subunit beta 2 (pseudogene))
- H2AC18 (H2A clustered histone 18)
- H4C5 (H4 clustered histone 5)
- H4C6 (H4 clustered histone 6)
- HMOX1 (heme oxygenase 1)
- HNRNPA3P1 (heterogeneous nuclear ribonucleoprotein A3 pseudogene 1)
- HOXC4 (homeobox C4)
- HSPA1L (heat shock protein family A (Hsp70) member 1 like)
- IDI2-AS1 (IDI2 antisense RNA 1)
- INPP1 (inositol polyphosphate-1-phosphatase)
- IQCC (IQ motif containing C)
- ITGA3 (integrin subunit alpha 3)
- JMJD4 (jumonji domain containing 4)
- KDM5C (lysine demethylase 5C)
- KDM8 (lysine demethylase 8 (putative))
- KLF3 (KLF transcription factor 3)
- KLRG1 (killer cell lectin like receptor G1)
- LIME1 (Lck interacting transmembrane adaptor 1)
- LOC100134713
- LOC100288387
- LOC100288941
- LOC171220
- LOC728142
- LY6D (lymphocyte antigen 6 family member D)
- LYL1 (LYL1 basic helix-loop-helix family member)
- MDM4 (MDM4 regulator of p53)
- MUL1 (mitochondrial E3 ubiquitin protein ligase 1)
- MYLK (myosin light chain kinase)
- NOCT (nocturnin)
- NOS1AP (nitric oxide synthase 1 adaptor protein)
- NXPE3 (neurexophilin and PC-esterase domain family member 3)
- OR1D2 (olfactory receptor family 1 subfamily D member 2)
- PARD6B (par-6 family cell polarity regulator beta)
- PARP16 (poly(ADP-ribose) polymerase family member 16)
- PCDHA6 (protocadherin alpha 6)
- PDE12 (phosphodiesterase 12)
- PDK1 (pyruvate dehydrogenase kinase 1)
- PHEX (phosphate regulating endopeptidase X-linked)
- PLEKHG6 (pleckstrin homology and RhoGEF domain containing G6)
- POM121 (POM121 transmembrane nucleoporin)
- PRKAA2 (protein kinase AMP-activated catalytic subunit alpha 2)
- PRR14L (proline rich 14 like)
- RAB3A (RAB3A, member RAS oncogene family)
- RAB3D (RAB3D, member RAS oncogene family)
- RETN (resistin)
- RNASE2 (ribonuclease A family member 2)
- RNF39 (ring finger protein 39)
- RPL10L (ribosomal protein L10 like)
- RPS6KA4 (ribosomal protein S6 kinase A4)
- SCAI (suppressor of cancer cell invasion)
- SLC12A5 (solute carrier family 12 member 5)
- SLC12A6 (solute carrier family 12 member 6)
- SLC3A1 (solute carrier family 3 member 1)
- SNAPC2 (small nuclear RNA activating complex polypeptide 2)
- STRA6 (signaling receptor and transporter of retinol STRA6)
- TARP (TCR gamma alternate reading frame protein)
- TBL1Y (transducin beta like 1 Y-linked)
- TBX19 (T-box transcription factor 19)
- TCP10L3 (t-complex 10 like 3 (pseudogene))
- TCTN2 (tectonic family member 2)
- TENT5C (terminal nucleotidyltransferase 5C)
- TEX14 (testis expressed 14, intercellular bridge forming factor)
- TGFBR1 (transforming growth factor beta receptor 1)
- TRDMT1 (tRNA aspartic acid methyltransferase 1)
- TRMT9B (tRNA methyltransferase 9B (putative))
- TSC22D4 (TSC22 domain family member 4)
- TTLL1 (TTL family tubulin polyglutamylase complex subunit L1)
- VCPIP1 (valosin containing protein interacting protein 1)
- VIPR1 (vasoactive intestinal peptide receptor 1)
- ZNF37BP (zinc finger protein 37B, pseudogene)

Gene list: clorsulon-2884
